Gene set: CPC006 PC3 24H-BRD-K89692698-160.0
Species: Homo sapiens
Database: Enrichr library LINCS L1000 Chem Pert
Set type: genes differentially expressed after treatment with a drug or compound
Resource: https://clue.io/

Up-regulated or higher (16):
- ADD3 (adducin 3)
- ADH5 (alcohol dehydrogenase 5 (class III), chi polypeptide)
- ALOX5AP (arachidonate 5-lipoxygenase activating protein)
- CCND2 (cyclin D2)
- CYP2E1 (cytochrome P450 family 2 subfamily E member 1)
- DUSP22 (dual specificity phosphatase 22)
- GCLC (glutamate-cysteine ligase catalytic subunit)
- ICAM2 (intercellular adhesion molecule 2)
- IPO7 (importin 7)
- KCNQ2 (potassium voltage-gated channel subfamily Q member 2)
- LSM14A (LSM14A mRNA processing body assembly factor)
- MARS1 (methionyl-tRNA synthetase 1)
- MRM2 (mitochondrial rRNA methyltransferase 2)
- RAD50 (RAD50 double strand break repair protein)
- TAF1A (TATA-box binding protein associated factor, RNA polymerase I subunit A)
- YME1L1 (YME1 like 1 ATPase)

Down-regulated or lower (6):
- CDK16 (cyclin dependent kinase 16)
- CSGALNACT2 (chondroitin sulfate N-acetylgalactosaminyltransferase 2)
- GABRQ (gamma-aminobutyric acid type A receptor subunit theta)
- GRK3 (G protein-coupled receptor kinase 3)
- NPC1 (NPC intracellular cholesterol transporter 1)
- RIGI (RNA sensor RIG-I)
